Cotinine
Homo sapiens, Enrichr library LINCS L1000 Chem Pert Consensus Sigs

Set type: genes differentially expressed after treatment with a drug or compound
Resource: https://maayanlab.cloud/sigcom-lincs/#/Download

Up-regulated or higher (244):
UBA3, ING4, TXNDC9, PDLIM3, SNRPG, GOLM1, CHST15, ABHD4, LSM5, PERP, COL3A1, MN1, CASP1, MYL12B, KLK10, SNX5, RNF6, YTHDF1, PPP2R3C, SFTPB, F5, MANSC1, GABARAPL2, EXT1, DUOX2,
NFAT5, CLTB, DSG1, DMD, TIMM8B, TNNI2, FZD6, RBM3, NFATC3, CXCL14, EVI2A, CEMIP, HOPX, APOA1, NOTCH2NLA, RAD23B, GIMAP4, SPON1, ISG15, TAGLN2, TIMM9, PTPRM, LPAR6, APOB, RAD51AP1,
SSX1, MFAP5, SMYD2, DCK, CNIH1, NRIP1, MAFB, NAT1, RCN2, SRP9, UBL3, STXBP3, CDCA4, CD58, CBX3, CD9, MYL12A, UBL5, E2F2, TXNIP, CTSO, SCEL, ARPP19, APIP, ANXA4,
DEPP1, PTS, ITM2B, SERPINA3, MYBPC1, LEPROT, FOXO1, VAMP5, FHL1, PLS3, ATP6V1D, PTPN3, COMT, CCNB1IP1, MMP13, TLE1, TGFBI, CASP10, RMI1, TNFSF10, CLEC7A, RLN2, OAS2, COMMD3, LIMS1,
PSMC6, SERPING1, CCNC, VBP1, DYNLT1, RHOB, CPE, MAP4K3, GSTO1, SERPINF1, ERH, XAF1, CALD1, LOX, ZCCHC10, COMMD8, PFDN4, ATAD2, BTN3A3, TLR4, PDHX, COL11A1, EAPP, KRT1, ASGR2,
BAALC, TAPBPL, FPGS, LAMTOR3, PRDX4, MRPL40, RLN1, COMP, VPS72, S100A9, EDEM3, FMO3, IFI27, SLBP, SAMD9, NDUFB6, AKR1B10, CFI, ZBED5, IFI16, THOC7, F2RL1, APOA2, IFIT1, NCKAP1,
JUP, IL1RAP, MAP3K7CL, DYRK4, EGR3, C1D, HPR, SPRR1B, GNG10, SYBU, CYB5A, PXDC1, LRRC15, IFI44, RTP4, PSMA6, TSC22D1, CCN3, BACH1, EMP1, CXCL11, EIF1AX, CXCL10, LY6D, UBE2E3,
NSL1, SELENOF, USP18, ATP6V1G1, RIN2, NRGN, NEK7, IFIT3, MECOM, RBX1, ERAP2, IFIH1, SIGLEC15, TM2D3, DNAJA3, ARPC3, TCEAL9, ALG5, TIMP3, RHOC, DUSP11, CSTA, PCNA, CCN1, S100A8,
HLF, VTCN1, SERPIND1, ITGAV, ADPRM, VNN1, MRPL57, BST2, DIO2, ABHD2, CEP57, MCL1, FZD5, SCGB1D2, CAAP1, ATF3, NDUFA5, ELP1, HSPA6, DLC1, SERPINC1, ACTN1, ANKRD49, SELL, TMEM126B,
TF, PCGF3, ACOT9, HOXB2, CD99, SAR1B, DAPK1, DDX60, IFI44L, SCARB2, GBP1, MT1E, CASP8, LEF1, IL13RA1, AIM2, DSP, POLR1D, HOXB6

Down-regulated or lower (249):
ACAT1, ACAT2, ACOT7, ACTC1, ADAMTS1, ADCY9, ADIRF, AGAP1, AGR2, AKAP12, AKR1B1, AKR7A2, AKR7A3, AKT3, ALOX5AP, ANK2, ANK3, ANKRD11, ANPEP, AOC1, AREG, ARL4A, ASPA, ASS1, ATG2A,
ATP1A3, ATP2A3, ATP5F1B, AXIN1, BAMBI, BASP1, BRD4, BSCL2, CACNA2D2, CAPN3, CAST, CBLB, CCL13, CCL23, CCL4, CD81, CDC20, CDCP1, CDH1, CDH17, CDH3, CDKN1C, CDR2L, CEACAM6, CFDP1,
CHAC1, CHGB, CIAPIN1, CITED2, CLIC4, CLIP2, COCH, COL4A6, CORO1A, COTL1, CPM, CRISP3, CTSA, CTSC, CTSZ, CX3CR1, CXCL1, CXCL3, CXCL5, CXCL6, CYB561, CYFIP2, DACH1, DDX10, DDX3Y,
DGKZ, DHDDS, DKK1, DMPK, DNAJB6, DPY19L1, DPYSL2, DUSP5, ECHDC3, EDN3, EFHD2, EIF1AY, EIF4G3, EPB41L3, EZR, FADS1, FBN2, FBP1, FCGBP, FJX1, FMO1, G0S2, GALC, GALNT14, GAS6,
GATM, GMPS, GPD1L, GPI, GPM6B, GPR137B, GPRC5A, GULP1, HLA-DQA1, HLTF, HMGA1, HSPA2, IGFBP3, IGFBP4, IL1B, INAVA, INSR, ITGAM, JCHAIN, KANK2, KCNK3, KDM5D, KDSR, KIAA0930, KRT19,
KRT7, LDHB, LGALS1, LRFN4, LTF, LXN, MAF, MALL, MAN1C1, MAP7, MAST2, MAST4, MCOLN1, METRN, MGLL, MGP, MICAL1, MSN, MTCL1, MYB, NDN, NDUFV1, NEFH, NEFM, NETO2,
NFASC, NID2, NKG7, NR2F1, NRCAM, NTS, OGA, OLFM1, OLFM4, OSBPL1A, P3H2, PABPC4, PAK1, PAX5, PBX1, PCCB, PCDH9, PCOLCE2, PDE4D, PEG10, PEPD, PEX6, PHLDA2, PITPNC1, PLAAT3,
PLCG2, PLPP2, PNMA1, PNMA8A, PNPLA6, PODXL, POLG2, POLR2I, PPP1R16B, PPP3CA, PRKAR2B, PRSS3, PTDSS1, PTGDS, PTGER2, PTP4A2, PTX3, PUF60, RAP1GAP, RARRES1, RET, RHOBTB1, RHOF, RNF10, RPS4Y1,
RUNX3, RUVBL2, S100P, SCUBE2, SERPINE2, SERPINI1, SFRP1, SGCE, SLC16A4, SLC39A8, SLC7A5, SLCO4C1, SPATS2L, SPINT2, SRPX, STC1, STC2, STOM, SYT1, TACSTD2, TAPBP, TATDN2, TBC1D16, TBC1D5, TBX3,
TENT5C, TFF1, TFF3, TFPI2, TGM2, TNS1, TP53, TP53BP1, TPBG, TSPAN8, TSPYL5, TST, TUBA1A, TUBB2A, TUBB3, TUFM, UCHL1, VAT1, WASF1, WDTC1, WFDC1, WIPI1, XYLT1, ZNF331
